Gene list: ampyrone-6845
Species: Homo sapiens
Database: Harmonizome dataset CMAP Signatures of Differentially Expressed Genes for Small Molecules
Set type: small molecule perturbation
Association: gene-small molecule associations by differential expression of gene following small molecule perturbation
Measurement: gene expression by microarray

Increased expression (99):
- AAK1 (AP2 associated kinase 1)
- ADGRG1 (adhesion G protein-coupled receptor G1)
- AEBP1 (AE binding protein 1)
- ALAD (aminolevulinate dehydratase)
- AP3B2 (adaptor related protein complex 3 subunit beta 2)
- APBA3 (amyloid beta precursor protein binding family A member 3)
- APOE (apolipoprotein E)
- ARTN (artemin)
- ATOSB (atos homolog B)
- BMP10 (bone morphogenetic protein 10)
- CA5B (carbonic anhydrase 5B)
- CHN2 (chimerin 2)
- CHRM3 (cholinergic receptor muscarinic 3)
- CTNS (cystinosin, lysosomal cystine transporter)
- CYP2A6 (cytochrome P450 family 2 subfamily A member 6)
- DLC1 (DLC1 Rho GTPase activating protein)
- DNAJB12 (DnaJ heat shock protein family (Hsp40) member B12)
- DYNC1LI2 (dynein cytoplasmic 1 light intermediate chain 2)
- EAF2 (ELL associated factor 2)
- EFNB3 (ephrin B3)
- EHBP1L1 (EH domain binding protein 1 like 1)
- ELL2 (elongation factor for RNA polymerase II 2)
- EMCN (endomucin)
- EPX (eosinophil peroxidase)
- ERCC2 (ERCC excision repair 2, TFIIH core complex helicase subunit)
- EYA3 (EYA transcriptional coactivator and phosphatase 3)
- FBLN1 (fibulin 1)
- FLOT1 (flotillin 1)
- GABRD (gamma-aminobutyric acid type A receptor subunit delta)
- GABRQ (gamma-aminobutyric acid type A receptor subunit theta)
- GALR2 (galanin receptor 2)
- GPR176 (G protein-coupled receptor 176)
- HOXB3 (homeobox B3)
- HTR3A (5-hydroxytryptamine receptor 3A)
- ICA1 (islet cell autoantigen 1)
- ICAM1 (intercellular adhesion molecule 1)
- IFI27 (interferon alpha inducible protein 27)
- IFI6 (interferon alpha inducible protein 6)
- IFITM1 (interferon induced transmembrane protein 1)
- IL36G (interleukin 36 gamma)
- KCNAB2 (potassium voltage-gated channel subfamily A regulatory beta subunit 2)
- KLHL18 (kelch like family member 18)
- KRT31 (keratin 31)
- LILRB3 (leukocyte immunoglobulin like receptor B3)
- LIN7A (lin-7 cell polarity scaffold A)
- LINC00472 (long independently transcribed non-coding RNA 472)
- MAP2 (microtubule associated protein 2)
- MAP2K7 (mitogen-activated protein kinase kinase 7)
- MRTFA (myocardin related transcription factor A)
- MYH14 (myosin heavy chain 14)
- MYL4 (myosin light chain 4)
- MYLK (myosin light chain kinase)
- MYT1 (myelin transcription factor 1)
- NBL1 (NBL1, DAN family BMP antagonist)
- NFKB2 (nuclear factor kappa B subunit 2)
- NPR3 (natriuretic peptide receptor 3)
- NRL (neural retina leucine zipper)
- OR1D2 (olfactory receptor family 1 subfamily D member 2)
- PAOX (polyamine oxidase)
- PAPPA2 (pappalysin 2)
- PCDH12 (protocadherin 12)
- PMEL (premelanosome protein)
- PXDC1 (PX domain containing 1)
- RAD52 (RAD52 DNA repair protein)
- RBP4 (retinol binding protein 4)
- RIMS3 (regulating synaptic membrane exocytosis 3)
- RNF122 (ring finger protein 122)
- RS1 (retinoschisin 1)
- RYR1 (ryanodine receptor 1)
- S100A7 (S100 calcium binding protein A7)
- SCNN1A (sodium channel epithelial 1 subunit alpha)
- SERPINE1 (serpin family E member 1)
- SIGLEC6 (sialic acid binding Ig like lectin 6)
- SLC17A2 (solute carrier family 17 member 2)
- SLC26A4 (solute carrier family 26 member 4)
- SLC4A4 (solute carrier family 4 member 4)
- SNCA (synuclein alpha)
- SULT4A1 (sulfotransferase family 4A member 1)
- SWAP70 (switching B cell complex subunit SWAP70)
- TAOK2 (TAO kinase 2)
- TBC1D2 (TBC1 domain family member 2)
- TBX5 (T-box transcription factor 5)
- TEF (TEF transcription factor, PAR bZIP family member)
- TPMT (thiopurine S-methyltransferase)
- TRD (T cell receptor delta locus)
- TSC22D2 (TSC22 domain family member 2)
- UCHL1 (ubiquitin C-terminal hydrolase L1)
- WDTC1 (WD and tetratricopeptide repeats 1)
- WNT2 (Wnt family member 2)
- WSCD1 (WSC domain sialate O sulfotransferase 1)
- XYLT1 (xylosyltransferase 1)
- YY2 (YY2 transcription factor)
- ZBTB44 (zinc finger and BTB domain containing 44)
- ZCCHC24 (zinc finger CCHC-type containing 24)
- ZNF224 (zinc finger protein 224)
- ZNF235 (zinc finger protein 235)
- ZNF236 (zinc finger protein 236)
- ZNF532 (zinc finger protein 532)
- ZNF747 (zinc finger protein 747)

Decreased expression (97):
KDM5C, CLCF1, BAK1, MAP3K2, ZSCAN26, STEEP1, ZNF350, A2M, PRSS22, CNKSR1, IFI35, CIDEB, USB1, H2AC18, SLC6A14, HDAC11, CACNA2D2, XK, DMTN, C1orf159, RNF19A, PACS1, CILK1, ALS2CL, TEP1,
NPIPB3, USP6, LZTS3, A1CF, PRR4, MAP1S, ASIC3, LIME1, PIGN, PODNL1, MRPL44, CCNO, SNX16, ZNF253, KDM7A, GPR87, CTH, CYP17A1, ADGRG2, POM121, TMEM212, CCT6B, SLC9A8, NT5E, SMIM14,
EEF1AKMT3, PLTP, ZNF665, TENT5C, PCDHGB5, CBX8, PPP2R3B, TAOK1, CTAGE9, ACTL8, GPRIN2, NALF2, POLH, BGLAP, KPTN, EGFL7, SLC9A5, CNKSR2, LOC390998, DEAF1, RNASEL, SSPN, ERMAP, TAF13, LTBP2,
SLC12A6, GNG4, GSTT4, A4GALT, RIN2, ZNF516, PIM2, DUSP13B, DECR2, ADAP2, OR7E156P, IFIT1, RPL13P5, ASPHD1, POLDIP2, MMP9, FRK, ICAM4, SEMA4D, FBXL2, CAMK1D, ZNF480
